# Adaptable Durable Organogenesis Tumorigenesis GSE131039 1

Organism: Mus musculus
Source: Enrichr library RNAseq Automatic GEO Signatures Mouse
Set type: genes differentially expressed between conditions of a GEO RNA-seq study

Up-regulated or higher (249):
Foxc1, Dhrsx, Tmem132a, Rapgef5, Scand1, Prrx2, 2310022B05Rik, Plekhh3, Marcksl1, Pip5k1c, Lamb1, Git1, Adgra2, Sorcs2, Esyt1, Csnk1g2, Basp1, Zfp516, Egln1, Junb, Mall, Tsen34, Scarf2, Tmem158, Zfp703,
Mpzl1, 1810049J17Rik, Mrfap1, Frmd7, 5031439G07Rik, Wtip, Fam149a, Galnt18, Casq1, Gm13889, Gm12896, Megf6, Pam, Zfta, Rnpep, Tmem164, Pcsk1n, Hoxa11, Atn1, Cdh18, Ptk7, Cxxc4, Zfp831, Nicol1, Hyal2,
Kctd17, Farp1, GM17349, Antxr2, Zfp334, Cnrip1, Gm20458, Ccdc85b, Sh2b2, Tiam1, Mfap2, Irf2bp2, Bri3, Fxyd6, Tsen15, Ncs1, Pcbp4, Id3, Irf2bp1, Mex3d, Lmnb2, Shc1, Hoxa5, Pxn, Id1,
Zfp428, Foxc2, Kctd12, Lmo2, Gata2, Gm4294, Rara, Paqr5, Zfp36l1, Tead4, Crym, Tlnrd1, Hoxb8, Csn3, Snai1, Lrrc58, Twist1, Atf3, CAAA01147332.1, Sox18, Zfp423, Pcdhgb7, Hnrnpa0, Gm20691, Rbpms,
Arhgap28, RP23-402O17.1, Rab11fip3, Lbx1, Fam110d, Kdm6b, Dact3, Zfp771, Gm9887, Hlx, Hs3st3b1, Ddah2, Thy1, Macroh2a2, Hoxa9, Zfp781b, Pla2g7, Sh2b3, Obsl1, Mest, Bcar1, Ptgis, Otor, Pitpnm2, Abtb3,
Fbln1, B4galt2, Lrp11, Gm266, Plcl2, Traf4, Myo1c, Ier5l, Kti12, Zfp622, Gm12895, H2ax, Gria2, Shisa5, Zeb1, Dbn1, Tead2, Macir, H2bc13, Fscn1, Samd4, Abhd8, Lrfn4, Etv2, Pwwp3a,
Smo, Zfp36l2, Lrp3, Dusp7, Zfp503, Lzts2, Map3k11, Rtn4rl2, Dysf, C1ql2, Nr2f6, Stc1, Dok4, Ppp2r3d, Tbc1d16, Tmsb10, Mogat2, Fam43a, Eva1b, Mpnd, Map7d1, Man1c1, Tpcn1, Tcf3, Trhde,
Phldb1, H2ac11, Sox17, Myh7, Abhd17a, Pcdhgb6, Gramd4, Myzap, Slc16a3, Pimreg, Pdk1, Crlf2, Metrn, Mdk, Epop, Tspan5, Hhex, Ier2, Whrn, Maff, Gemin4, Prr7, Apol7e, Gja1, Col26a1,
Gadd45g, Lmnb1, Gpr83, Ccdc85c, Upp1, Bin1, Col23a1, Sema4c, Sost, Cdkn1c, Kif26a, Akt1s1, Hgsnat, Irx3, Mmp9, Tcf7l1, Irx5, Tbx1, Fignl2, Jag2, HIST1H2AP, Pim3, Mmp17, Hes1, Man2a1,
H1f10, Foxp4, Col13a1, Myef2l, Slc12a2, Cand2, Nrp2, Erf, Llgl1, Cygb, Pfkl, Vgll4, Jund, Pcdhgb8, C3ar1, F930015N05Rik, Gm21596, Erdr1x, Pcdhgc3, Exosc6, Ptpn1, Cdc42ep1, Igfbp4, Nkx2-5

Down-regulated or lower (250):
Sfmbt2 Cd55 Patj Irag1 Irag2 Prkar2b Pou5f1 Hbb-bt Gm9 Rap1b Alox5 AU018091 Synrg Runx1 Tex19.1 Nherf1 Abca4 Adgrg1 Itgb3 Aldh1a3 Med12l Ppp1ccb Sla2 Tspoap1 Bcam
Gucy1b1 Rhpn2 Rgs10 C1qtnf3 Ston2 F2rl2 Camkv Was Khdc1a Ankrd35 Kyat1 Camsap3 Cldn7 Grhl3 Mob1b Pik3cd Unc13d F10 Syngr1 Tac2 Ptger3 St14 Mapk13 Vps13a Sh3rf2
Dedd2 Il10ra Arhgap4 Map7d3 Pklr Rhox5 Smim5 Lamb3 Zfp42 Cdcp1 Gse1 Pdpn Perp Trim58 Elf3 Dapp1 Prom2 Fermt3 Pla2g4a Irs2 Syce2 Epcam Spint1 Stx3 Kcnh4
Pik3cb Nbeal2 Tom1l1 Lgals9 Acss1 Chdh Pla2r1 Ripor3 Samd14 Gca Smim3 Nabp1 AU015836 Prss8 Gfi1b Psd4 Slc2a3 CAAA01093181.2 Ddr1 Ubash3a Ppl Pbx1 Pip5k1b Tm7sf3 Elf1
Kcnj5 Slc14a1 Npnt Ptgs2 G6B Macc1 Frem2 Asb1 GM20388 Arhgef16 Cdh1 Pcyt1b Sox2 Pheta2 Tspan32 Slain2 Srgap3 Treml2 P2rx1 Prkcq Rpl14-ps1 Cbx7 Atp2c2 Prkca Trp63
Gcnt1 Mkrn1 Abca7 Atp8a1 Fgfr2 Cldn6 Arhgap8 Ap3b2 Esrp1 Ufsp1 Itgb2 Tuba4a Evi2 Ptpn3 B3gnt7 Gnaz Tec Pamr1 Utf1 Ikzf2 Prdm14 Rps27a-ps3 Eml2 Prkcz Plek
Ahnak Hrnr Hk1 Proser2 Crispld2 Mpzl2 Gpd2 Myh14 Sla Kifc2 Klf8 Ptpn6 Ap1m2 Cgn Tdrd5 Sord Ppp2r2b Lamc2 Liph Snca Lrp2 L1td1 AF529169 Spint2 Ripk4
Stxbp2 Thbs1 Vgll1 Epha1 Rffl Fras1 Lrrn4 Evpl Mbp Slc35d3 Serinc3 Rbm47 Hbb-y Adcy7 Castor1 Zfp296 Myo1f Cldn4 Clu Prune2 Mknk1 Mfsd2b Ehd3 Fcer1g Dppa3
Grap2 Ache Pkd1l3 Tex11 Slc35f2 Eddm13 Rabgap1l Cdh3 P2ry1 Eps8l2 Scnn1b Map7 Dnah12 Ezr Tagln Taok3 Rhox7b Ifnlr1 Dennd2d Dapl1 Tdh Cox6b2 Aftph Saxo6 Dnd1
Ttyh1 Nfe2 Cep70 Atp2a3 Daam1 Itga2b Wnt3 Rhox9 Gjb3 Scnn1g Rps6-ps4 Nrk Gucy1a1 Mpl Arhgap45 Bmp2k Ppif Slco4a1 Slc40a1 Rab27b Susd3 Rbpms2 Chmp4c Lcp2 Phf19

Study: GSE131039
